Organism: Homo sapiens
Source: Harmonizome dataset Sci-Plex Drug Perturbation Signatures
Set type: drug perturbation
Association: gene-drug perturbation associations by differential expression of gene following drug perturbation
Measurement: gene expression by RNA-seq

Increased expression (500):
TANC2, HSPB1, SCD, NCOA3, INPP4B, FTH1, SQSTM1, ACTG1, UBL4A, CYP1B1, USP32, ABCC3, SOX4, TXNRD1, PTPRK, FDPS, DTNA, SLC7A5, SQLE, DSPP, SLC3A2, BRWD1, DAAM1, MRPL13, KRT80,
SLC7A11, ST3GAL1, PACS1, SPAG9, KDM5B, STAT1, ERRFI1, NAV1, AGAP1, PCDHB16, LDLR, RACK1, GDF15, PMEPA1, CDPF1, SPIRE1, TRIM56, GTF2IRD1, NEBL, ITGA2, RPS2, NRP1, FLNA, EEF1A2, AREG,
RPS9, MUSK, HSPA5, PARP14, SMAD3, H3-3B, TFF1, GOLGB1, RPL13A, CLIP1, UBC, TMSB10, ANKRD11, RPLP1, HMGCS1, TKT, AKR1C2, ATP2B1, EIF2AK2, ZFHX3, KMT2C, FNDC3B, TRIO, ULK1, MLPH,
RPS15, EEF2, ISG15, FTL, MLXIP, HIF1A, RPL28, CAPN8, FUT8, CTSD, DIP2B, SFTPA2, LPP, SKIL, RRBP1, S100A11, LGALS3, WARS1, PCED1B, ZKSCAN1, MED13, RPS19, LURAP1L, HSP90B1, ACSS2,
GSE1, KYNU, MAPK6, GSK3B, HELZ2, KDM2A, DMGDH, IER3, MAP1B, RPS11, GAREM1, RPL37, SREBF2, RPS17, RPL29, IDI1, GULP1, MAP4, EIF1, RBM47, PPFIA1, SUCO, RPS16, LHFPL2, FOXN3,
MYH14, NFE2L1, DST, RNF223, TTC3, IER5L, TLK2, TMBIM6, AARS1, PALLD, LARP1, ABCC1, PTPRJ, ARL15, NFE2L2, LOC112694756, S100A14, SLC38A2, ATP9A, RIGI, MAP3K20, SEC31A, ZNFX1, SLC9A1, HECW2,
AMZ1, SESN2, ARIH1, ZDHHC7, ADAR, N4BP2L2, GART, AFF4, KLHL24, ZFAND3, GATAD2B, SPTBN1, MRTFA, TRAF3, FOXO3, SPECC1, RPL12, SPPL3, RPS5, ENOSF1, GOLGA2, YY1, ACTN1, ARFGEF3, MAPKAPK2,
RB1CC1, RMND5B, SETD2, IFITM3, SPATS2L, KHDRBS1, PDXK, LPIN1, TRIB3, ECE1, UBE2H, PLEC, HMGCR, ANXA2, GCLC, SERPINA3, SP100, ARID3A, PABPC1, BCL9L, RPLP0, KLF6, NQO1, ARID4B, ITGAV,
RPS18, SEMA3B, XPOT, HOMER2, RPL18, MYO1B, AAK1, UST, MVD, DDI2, GIPC1, TOP1, TRIM37, SLC25A25, S100A10, RNF213, CHKA, PAWR, MORF4L2, BUB3, RPS6KB1, VGLL4, HM13, SAMD4A, SRGAP1,
NEDD9, TESK2, TPCN1, ABLIM1, SLA2, IFI27, MDM2, SEMA4B, CEP95, EMCN, CKAP4, CLCN7, DYNC1H1, SMURF1, UBXN1, CSDE1, PTGR1, CD63, NPC1, DDIT4, TNFRSF12A, KRT81, RPL35, NLN, ZYX,
INSIG1, BHLHE40, YARS1, MROH1, LRRFIP1, ARIH2, BMERB1, SVIL, CAMK2D, RPL10A, MAP1LC3B, RPS14, LITAF, TACC2, HYOU1, SLC7A1, FLVCR2, ABCC5, NCKAP1, MAP7, RAB40C, SEC24A, TBL1XR1, MYO9A, PCNX1,
KDM6B, RPS4X, NRCAM, RAB1A, DDX60, SUSD6, SH3KBP1, RAPH1, ARHGAP21, YWHAG, VCP, SCCPDH, JMJD1C, LGR4, EIF3G, IARS1, CCDC6, CD44, CHD9, RPS3, IRF2BP2, ZFP36L1, FOXO1, PHLDA3, QSOX1,
EP400, HSPA9, PRR14L, ACLY, STAU1, KMT2A, JAK1, DOK7, OGA, ATXN2, WIPI1, HS6ST3, STARD10, ITGA3, RALY, GNA13, HNRNPC, ESF1, PXDN, VAV2, MBOAT7, RBM39, RAB11FIP3, TBCD, AGO2,
FNDC3A, RPL19, USP3, FDFT1, DDX60L, CA4, ATP1A4, AHNAK2, HSP90AB1, GAB2, POMT2, PRKD2, CTNNA1, PIEZO1, SELENOS, ASXL2, SON, PTPRF, BAZ2A, RHOQ, TGFB1, PPM1E, HOOK2, BATF, RBCK1,
WDFY2, STAT6, AK1, HMOX1, GABPB2, PSME4, CCT7, PLCG1, CAPN2, INO80, CBFA2T2, PSME1, SLC33A1, ACACA, PKN1, CHFR, SNRNP200, PYGB, AKAP13, KLHDC10, UBN1, NUP153, TMEM135, PPP1R13B, PFKFB3,
ENAH, RPS6, TBX2, RHOD, PMP22, RALGPS2, SLC31A1, SETD5, DIP2A, GLG1, S100P, RAB22A, CBFA2T3, WBP2, NCOA1, ARL8B, LDLRAD4, SOS2, PRXL2A, ST3GAL5, GOLGA8B, ATF4, BLVRB, RNF149, RUNX1,
SEC61A1, ZNF280D, BDP1, XPC, MECP2, DLGAP4, MAP4K4, TANK, ZNF75A, MCL1, TBC1D22A, RPS6KA3, RPL18A, ENPP1, GOLGA4, OTUD7B, ID3, DYNC1LI2, ASS1, SSH2, CDYL, PACS2, SEC16A, LMCD1, ATP9B,
SPART, GALNT6, ARF1, MGST1, DTX3L, DNAJB1, BOD1L1, FHIT, PLOD2, RANBP2, RPS29, RPS8, MIA2, EPPK1, FAM120A, SLC38A1, DLG1, MFGE8, UBE2R2, MAP3K2, COX19, TRIOBP, PCYT1A, NBAS, PLCB1,
METAP2, ACBD3, CENPB, ITSN2, DGKZ, NTN4, CEP350, CUL4A, EP300, BBX, PSMD2, AP3D1, ZNF800, RBBP6, HLCS, DNPEP, CARM1, TCF12, HSPD1, IPO4, RDH11, USP54, GPD2, SCARB1, NBEAL1,
TANGO2, SLC25A36, AOPEP, SIPA1L1, LRRC58, YAF2, VEGFA, SAMD12, ADAMTS17, PIGL, MBNL2, RPL7A, UNK, CDYL2, ELOVL6, S100A6, TRIM27, IGF2R, SEC23A, ZBTB40, CSNK2A2, TAF7, RAB2A, FBXW11, SLC4A7

Decreased expression (500):
BRIP1, ESR1, GFRA1, WWOX, SLC39A6, SEMA3C, PARD6B, GATA3, EVL, BCAS3, SYTL2, SULF2, AGR2, EMP2, JARID2, MALRD1, KRT8, SLC24A3, ERBB4, GPC6, MKI67, PLXDC2, LARGE1, APPBP2, ELAPOR1,
THSD4, NR2F2, CNKSR3, FZR1, IGF1R, CALCR, KRT19, LRP1B, ATAD2, PRKDC, GAPDH, RAD51B, FMN1, ADAMTS19, NRG3, GNGT1, PITPNC1, TRIM33, SYNE2, PBX1, ELP2, NT5C2, DCDC2, PPM1D, MACROD2,
BPTF, NUCKS1, NOS1AP, BCL2, PRR11, TET2, GNAS, CLDN3, ZMYND8, GNA14, HIP1, NCAM2, NCKAP5, TMEM164, CSE1L, SGCG, ABHD2, TBC1D9, TAF3, HIVEP3, CALR, ARID2, TMCC1, ZMYM2, GNAQ,
COX8A, HS3ST3A1, XPO1, ATRNL1, FAF1, TUBA1B, TUBD1, SRPK2, DOCK1, KAT6B, PBX3, C1orf21, UGDH, LY6E, PKP4, ANK3, CENPP, CYRIB, DNMBP, STARD13, HACD3, NHSL1, SCUBE2, APBB2, ACTN4,
MYOF, MAST4, UBTF, CCDC170, PIK3R1, TMEM64, CREBBP, GRHL2, BRCA2, SMYD3, FBXL17, PIK3CB, FREM2, FANCC, TCF7L2, CA12, LRIF1, FCHSD2, LARP4B, HMCN1, SDK1, BCAS1, TMEM150C, PGR, TPX2,
CUX1, SH3BP5, ADARB1, DIAPH2, PCDH7, BMP7, TRPS1, UTRN, CELSR1, TRAPPC9, ARSG, FOXP1, POLE2, R3HDM1, SLC7A2, SPIDR, MACF1, RNASE12, VPS13B, TEAD1, RERE, PREX1, RHOBTB3, NPAS3, GREB1L,
THADA, ATP2A3, PHACTR4, PPP2R5E, HLTF, HMGB1, NHERF1, RPRD2, RPL32, MTDH, ARB2A, CTNNA3, LLGL2, KMT5B, PEAK1, AKAP9, BLM, RBL1, BRCA1, DERL1, SRSF10, FANCI, DDAH1, FANCA, ITGB5,
PTPRA, PFN1, BCL2L1, SKA2, DNM2, EPN2, MBNL1, BRI3BP, MTR, CAMKMT, FRMD5, TPR, TIAM1, GRB2, TMED8, KRT18, ST6GALNAC2, NCOA2, TMPO, HNRNPR, OSBPL10, NCAPG2, GPHN, COX6C, SIAH2,
MSH2, POLR2A, PDS5A, TOP2B, TTLL10, CA2, YWHAE, RNF168, SPINT2, SNRPB, AAGAB, NOP58, EIF4G3, SUCLG2, LMX1B, MRTFB, ASAP1, DTNB, VTI1A, SCAI, WDHD1, DMXL1, SCAF11, TMEM178B, SMIM44,
CTNND2, SF3B3, POLG2, PEX14, CADM1, HNRNPU, SASH1, CD81, EXOC6, KANSL1, OXR1, EPHA4, GMDS, PTTG1IP, POLA2, ZNF718, WWC1, CDC42SE2, SPTSSB, POTEF, BSG, NMD3, AP1G1, EXOC4, RNASE3,
SLC6A14, GREB1, MICU2, GPATCH2, ASPM, MYBL1, COL4A5, ITGB4, SULT2B1, ROCK1, SUGP2, EZR, NAA15, REV3L, ZMYND11, FOXRED2, BBLN, TENT2, FAM168A, SRSF4, RASSF8, MAVS, ATXN7L1, MED12, NHP2,
ZZZ3, HNRNPF, SLC2A10, VANGL1, FANCD2, ETF1, SSBP3, FAM222B, ZNF260, PLEKHA6, INTS2, ERBB3, PTBP1, CLU, MYH9, UBE2E1, PDE8A, LRP10, KDM3B, TRPM7, MAN1A2, PPP1R21, PRSS23, THOC7, VEZT,
IGFBP4, FXYD3, SACK1B, POGZ, JUP, STXBP5, FBP1, LIN52, RAB31, POLA1, SPDEF, ARSD, ZNF566, SNX4, OCIAD1, MCM4, BASP1, SHROOM2, ASH1L, LYPD6B, TBC1D5, BMPR2, TNRC18, CST3, DCAF10,
PGCKA1, HNRNPAB, NUP205, ENO1, FAM13B, SLMAP, CARMIL1, HSF1, TASP1, TPM3, TEX2, DCPH1, SPATA7, TM9SF3, KSR2, ARHGAP24, NPEPPS, USP15, SLC25A2, PDSS2, JAK2, TMEM63A, RTN4RL1, CENPE, DLC1,
NCAPD2, PAFAH1B1, WDR59, NTN1, HDAC8, CBX5, SNX29, ENOX2, TOM1L2, FTSJ3, MRPS21, ASF1B, MARCHF6, ZCCHC17, YAP1, LDOC1, STAT3, REPS1, PIGN, C21orf58, APOD, KNTC1, PRMT9, ABI2, MGAT5,
HAT1, SMC4, RBMX, ZBTB25, ALMS1, ZRANB3, SNX17, RMND1, TUBB4B, PIK3C2B, XRCC6, NAA25, PHC3, TMEM205, MYO6, USP13, RANBP9, RPL30, YLPM1, PARD3, PPDPF, POLK, ZNF124, AP2M1, THRB,
SLC30A9, EZH2, SNX6, PARN, HS3ST5, TPM4, TRNT1, ATP2C1, HELLS, AP4E1, UBE2K, SF3A3, GET1, PIP5K1A, RHPN2, PRPF3, CD9, ASTN2, RNF130, RERG, ECHS1, RBM6, CUL5, SFXN5, TPD52,
LSG1, EYA3, TTF2, CD59, YTHDC1, SAPCD2, SIL1, DENND1B, FHIP1A, UBE2O, SLC44A2, LONRF2, SLC43A2, HNRNPUL1, TMED10, PLCXD3, ABHD18, SIDT1, RALGAPB, UBE3A, SPTBN2, CPSF1, CALML5, SYPL1, FAM193A,
VTA1, LRBA, GALC, EIF3B, ERMP1, BICRAL, NXNL2, VIRMA, METTL16, ARHGAP18, SLC39A11, REV1, SLC25A33, TBK1, ANLN, GINS2, BICD1, TRIM28, LMBR1, ACSL3, MAML3, ACTR3C, SEPTIN6, UBA1, EDRF1,
CTDSPL2, IFI6, C9orf78, PDZRN3, ITGB6, NUDT3, GCN1, NUP160, MAPKAP1, BTBD9, IFT43, C2CD5, NOC2L, PRRT3, FTCDNL1, MUC16, VKORC1, NDUFAF6, SCRN1, SGO2, AMBRA1, DIAPH3, LAMA5, NUDT19, CLSPN

Gene set: MCF7_Obatoclax Mesylate_10µM_24h
Obatoclax Mesylate 10µM perturbation in MCF7 cell line at 24h timepoint (Sci-Plex)
